Gene list: ERBB3 knockdown 96h HA1E
Species: Homo sapiens
Database: Enrichr library L1000 Kinase and GPCR Perturbations
Set type: genes differentially expressed after knockdown, knockout, mutation or overexpression of the named gene
Resource: https://clue.io/

Up-regulated or higher (300):
ALOX15, MAFB, EPO, BRAP, SPTB, EML2, LRFN4, WRNIP1, AVPR1B, FAM13C, RGS6, XYLB, MED18, TRPC2, CIC, BTG4, NAT8B, SOCS7, HCG9, NFRKB, MYOG, SLC6A2, KCNK13, INSRR, WARS2,
ANKRD36BP2, WHR1, C1orf35, TMEM63A, NSUN7, CFAP70, ADCY9, SPI1, ZNF460, SULT2A1, GRIK5, SAFB, RTF1, SLC12A9, ZNF205-AS1, FKBPL, ICA1, HOOK2, FFAR3, PAK1, C22orf46P, LOC100129648, PHAF1, VSTM4, TPR,
PPP4R2, XRCC1, DBF4B, CEP164, RASAL2, LOC257152, TCF20, PI4K2A, TSR3, BAP1, HCG4, POLR2A, ZNF613, PPY2P, EDN2, GFM1, NEURL1, ACVR1B, RMND5B, PELP1, ADH6, ZNF787, GNAI1, AGAP2, GPR45,
MAP2K5, WDR59, ALK, RBMY2FP, TAS2R14, P2RX2, PPARD, ZBTB3, ENOX2, DNAJC15, FAM182B, TTPA, CREBBP, ZBTB7A, LAMA3, MSI1, GALR2, PFN1, CYP2R1, KLF17P1, NUDT13, SYT5, GABRG3, DUX4L8, SOX30,
BAIAP3, C1orf216, LRRC3, NFKBIL1, PRKACG, KLHL9, CD209, SEMA3F, DGKE, ACOXL, MYL4, CCDC33, GRM1, IL1RN, HRH4, KIAA0319L, PCDHA10, RPL37, FOXN3, ACTL7B, FOLR3, EEA1, SPACA1, AGGF1, ZNF202,
MAGEL2, PSKH1, NENF, DUSP7, NFS1, PRICKLE3, SESN1, KIF24, CHAF1A, IFNA2, ADAMTS7, ACO2, LFNG, ANKS1B, ARMC9, GORASP2, TLL2, ZNF75D, MROH9, KAT8, FBXL18, TAL1, ZNF814, NEU2, P2RY6,
BICRA, CNOT9, BAG4, ZNF780B, CELSR3, TAB1, KCNK10, GP6, TPT1, SLC35F5, EDEM1, KCNAB2, GCN1, DIAPH3, TLL1, FICD, PSORS1C1, TAOK2, MIA2, EPN3, TBC1D30, MGAT3, CTAGE1, URB1, PER2,
SLC2A4, ARID3A, ZNF234, GHR, BAMBI, ZCCHC14, GRIA3, BFSP2, TBC1D8B, SEMA3D, GARNL3, ANKRD34C, DHODH, PCDHGB5, ZNF155, RAB27B, KRT19P2, MS4A5, HTR4, OR2F2, TMEM94, KIF17, ERC1, ATP2B3, VNN3P,
LUZP2, TONSL, SS18L1, ATXN2L, PIAS4, PRRC2A, NDUFV1, PTPN21, OSBP, SNTG2, HCN2, TIGD6, CIB2, RAVER2, FSTL4, OR7A10, MASP2, TMEM127, TARS2, DRD2, MTMR10, ULK4, MC3R, PIWIL1, DOCK5,
GON4L, MCF2, TJP3, ADGRV1, ZNF304, TRIM48, TBX4, NPHP4, HS3ST3B1, ASCL2, GRM8, RALGPS1, S100A12, ENTPD7, FAM186A, PRKAR1B, RREB1, SLCO1A2, SAP130, DDX4, SLC9A1, KNOP1, CYP11B2, JPH3, ABCB11,
UCHL5, FIG4, SIRT5, NCAPH2, HDLBP, HOXD1, TRAIP, SLC39A9, MID1IP1, FANCA, EXT1, ZBTB43, DMC1, HPS1, SYNGR3, MPIG6B, CDY1, LCOR, NUP50, PBX2, CXXC1, CDT1, VCPIP1, FBXO22, TBC1D22A,
SLC25A31, BMPR2, RPA4, PPARA, TTC12, CCDC144A, DNAH3, TBL1Y, C6orf47, ADGRG3, GM2A, LOC100287483, TTC38, EPB41L4A, FLJ20712, INTS3, ZNF157, ZNF174, MYO5A, NPY6RP, OR2J2, WIF1, NDUFAF7, LINC00588, MATN1

Down-regulated or lower (300):
TAP2, ERICH1, APTX, GZMK, KRT8P12, HIF1A, FAM32A, TIMP1, YJU2B, MAPRE1, PDCD5, POGLUT1, STK38, MLLT10, DDX3X, RND3, SEC61A2, APOBEC3G, GUCY2D, NRF1, MPL, MUC3A, KISS1, ESYT1, CD7,
TAPBPL, SCN7A, CD28, CCDC7, NRG2, CXCR3, PRKCA, OCLM, ANXA2P1, CCT8L2, RPL7, AMIGO2, NMT1, VOPP1, GRM4, ALDOAP2, YES1, NPY2R, FGF22, NVL, MRPL9, KCND1, PEA15, PTPRJ, EXOSC2,
PRKCB, NGFR, QTMAN, FKTN, IKZF2, GPD2, CGGBP1, ALKBH1, GLO1, RDH11, STK3, MEST, KRT38, HAS2, POU3F1, ODAD2, NKX6-1, NPAS3, EYA3, NPDC1, HNRNPC, RRN3P1, CCN1, CADM3, MCM2,
TNFRSF9, TMEM176B, CD247, SLC5A4, RBBP9, NAA35, GSTM5, DLX6, CIAO3, FNBP1, APOO, TRBC2, MSN, CHRNE, TSPY1, POP4, SMO, ACKR5, ANXA2P3, TRMO, CPNE6, CRX, CHRNA10, SIN3B, GRK2,
GYG1, GPATCH1, LGALS13, TMED10, DLX4, GZMH, TRIM14, BTK, ZNF510, STX2, ADAM9, ZNF91, NAALADL1, OR52A1, ZNF280A, GPR50, HRC, METTL3, MBTPS2, CRYGC, SPTLC3, SCGB2A1, SLC13A4, PPIEL, ARR3,
GFRA3, TRD, SARDH, CAPRIN1, DCAF8, FASLG, ARHGDIB, EXT2, RPL11, DRICH1, GDF11, ZNF506, SIM1, SLC6A7, SLC6A5, ZDHHC6, FLT3LG, PSMB6, MGST3, BTRC, DCAKD, GPR107, LRRC40, TASOR2, LOC100507164,
ZNF783, RPL36A, PDCD1LG2, MTNAP1, UCP3, FRMD4B, SBSPON, EXTL2, MYCNOS, CYP2C19, DYRK1B, ONECUT1, SOX10, RAI14, TBX6, DNM2, SCNN1G, CHAT, NGDN, KIR3DX1, YARS2, MAPK4, ATP2C1, ZAP70, ADCYAP1R1,
CD63, PCDHA5, OTUB2, GNAI3, HTR6, CACNA1A, TTLL4, OR12D3, PHB2, WNT16, MACF1, DNMT1, GRM6, HJURP, ERP44, PAM, POT1, MBL1P, CLIC4, MADCAM1, PTCH1, DDAH1, B4GALNT1, ELOVL6, CD44,
MRPS12, SERPINH1, ZKSCAN5, MRPL4, FNTA, PAGE4, ADPGK, MINDY3, TACC1, SRSF7, C10orf88, NCLN, DUSP11, ITSN1, GSTT1, IRGC, ARL4D, H3C6, MAGOH2P, MYO1C, WWTR1, NDUFA9, DCAF11, EXO5, ITGAE,
PRAMEF11, ASRGL1, OCRL, OCM2, N4BP3, HNF1B, WNT8B, RAD51AP1, KRTAP5-9, MAP7D3, NHLRC2, OBP2A, OPRD1, UBE3A, NUP88, NRL, TSR1, KSR1, HERC4, NCBP1, CHRD, ZNF83, IGFBP7, BTN2A3P, EIF4G2,
COL19A1, CDC25C, IL17A, PKN2, MPZ, CACNG5, CAPZB, PSMC1, PLEKHA5, ASMT, DNAJB12, CD6, KCNC4, POLR3F, LOXL2, CDK13, CXCR6, TTLL5, CD8B, DNM1L, ING1, ERBB3, CCZ1, CCT5, PAK4,
LMAN1L, PLEKHO1, ERCC4, RPS3A, EDRF1, GJA9, MED27, AKT3, DPH5, UBA3, CSRP1, SPON2, CDKN2A, ATP2B4, ELOVL5, BRIX1, ATP6V1D, PSMD13, ANGPT4, RFTN1, NRIP2, LIMS3, MTMR8, ZFX, FGF23
